Gene set: adrenosterone
Species: Homo sapiens
Database: Harmonizome dataset LINCS L1000 CMAP Chemical Perturbation Consensus Signatures
Description: A 3-hydroxy steroid that has formula C19H24O3. (Chemical Entities of Biological Interest Ontology, CHEBI_2495)
Set type: small molecule perturbation
Association: gene-small molecule associations by differential expression of gene following small molecule perturbation
Measurement: gene expression by L1000 assay

Increased expression (2):
- NFKBIB (NFKB inhibitor beta)
- ST3GAL5 (ST3 beta-galactoside alpha-2,3-sialyltransferase 5)
